# Ixazomib citrate_NCI-H596

Organism: Homo sapiens
Source: Harmonizome dataset Tahoe Therapeutics Tahoe 100M Perturbation Atlas
Set type: drug perturbation
Association: gene-drug perturbation associations by differential expression of gene following drug perturbation
Measurement: gene expression by RNA-seq

Ixazomib citrate perturbation in NCI-H596 cell line (Tahoe Therapeutics)

Increased expression (58):
- HSP90AA1 (heat shock protein 90 alpha family class A member 1)
- HSP90AB1 (heat shock protein 90 alpha family class B member 1)
- GPC6 (glypican 6)
- PTPRD (protein tyrosine phosphatase receptor type D)
- HSPA8 (heat shock protein family A (Hsp70) member 8)
- UBC (ubiquitin C)
- SYT1 (synaptotagmin 1)
- DDX1 (DEAD-box helicase 1)
- NKD1 (NKD inhibitor of Wnt signaling pathway 1)
- VMP1 (vacuole membrane protein 1)
- HSPH1 (heat shock protein family H (Hsp110) member 1)
- PSMD14 (proteasome 26S subunit, non-ATPase 14)
- RERE (arginine-glutamic acid dipeptide repeats)
- ZNF292 (zinc finger protein 292)
- ALCAM (activated leukocyte cell adhesion molecule)
- ARHGAP5 (Rho GTPase activating protein 5)
- CD55 (CD55 molecule (Cromer blood group))
- MEIS2 (Meis homeobox 2)
- HSPD1 (heat shock protein family D (Hsp60) member 1)
- RPS4X (ribosomal protein S4 X-linked)
- ANO6 (anoctamin 6)
- PAPOLA (poly(A) polymerase alpha)
- RBM39 (RNA binding motif protein 39)
- RPS27 (ribosomal protein S27)
- RPL7 (ribosomal protein L7)
- JMJD1C (jumonji domain containing 1C)
- PRRC2C (proline rich coiled-coil 2C)
- TCF7L2 (transcription factor 7 like 2)
- ZSWIM6 (zinc finger SWIM-type containing 6)
- PTK2 (protein tyrosine kinase 2)
- RUNX1 (RUNX family transcription factor 1)
- AGFG1 (ArfGAP with FG repeats 1)
- SPAG9 (sperm associated antigen 9)
- YWHAE (tyrosine 3-monooxygenase/tryptophan 5-monooxygenase activation protein epsilon)
- GOLGB1 (golgin B1)
- ARRDC3 (arrestin domain containing 3)
- ZBTB20 (zinc finger and BTB domain containing 20)
- KMT2C (lysine methyltransferase 2C)
- UBR5 (ubiquitin protein ligase E3 component n-recognin 5)
- RPS3 (ribosomal protein S3)
- SLC2A3 (solute carrier family 2 member 3)
- FXR1 (FMR1 autosomal homolog 1)
- FTL (ferritin light chain)
- P4HA1 (prolyl 4-hydroxylase subunit alpha 1)
- LRRFIP1 (LRR binding FLII interacting protein 1)
- RBPJ (recombination signal binding protein for immunoglobulin kappa J region)
- RAB7A (RAB7A, member RAS oncogene family)
- POTEF (POTE ankyrin domain family member F)
- PGK1 (phosphoglycerate kinase 1)
- BNIP3L (BCL2 interacting protein 3 like)
- GOLGA4 (golgin A4)
- RPL11 (ribosomal protein L11)
- ARID4B (AT-rich interaction domain 4B)
- CADM2 (cell adhesion molecule 2)
- MYCBP2 (MYC binding protein 2)
- RPL12 (ribosomal protein L12)
- PEG10 (paternally expressed 10)
- ASH1L (ASH1 like histone lysine methyltransferase)

Decreased expression (60):
TRIO, EXT1, HMGA2, GAPDH, MT2A, VIM, IGFBP3, NDRG1, PDE10A, TMSB10, TPT1, STC1, FN1, CDH13, NALF1, HSP90B1, RABGEF1, MYO1E, PSD3, EFNA5, LDHA, MCL1, CXCL8, PLOD2, RPS25,
FNDC3B, SMYD3, SIPA1L3, NAV2, VCL, RORA, HNRNPC, DST, PTMA, RPS8, ERO1A, HSPA5, RPLP1, RPS6, RPS19, GBE1, RPS12, ENO1, KTN1, HERC4, ERRFI1, RPL23, ATP11A, ANKRD17, PABPC1,
PDE4D, ASPH, ATXN1, DSCAM, EIF1, ANXA2, EGFR, CANX, IGF2, NAP1L1
